Organism: Homo sapiens
Source: Enrichr library LINCS L1000 Chem Pert
Set type: genes differentially expressed after treatment with a drug or compound
Resource: https://clue.io/

Up-regulated or higher (18):
- ACADL (acyl-CoA dehydrogenase long chain)
- CLASP2 (cytoplasmic linker associated protein 2)
- ELP4 (elongator acetyltransferase complex subunit 4)
- HACD3 (3-hydroxyacyl-CoA dehydratase 3)
- BAHD1 (bromo adjacent homology domain containing 1)
- CCND3 (cyclin D3)
- CNTN2 (contactin 2)
- BMP3 (bone morphogenetic protein 3)
- ADAMTS2 (ADAM metallopeptidase with thrombospondin type 1 motif 2)
- DDX17 (DEAD-box helicase 17)
- FRS2 (fibroblast growth factor receptor substrate 2)
- ZNF821 (zinc finger protein 821)
- CYP2A6 (cytochrome P450 family 2 subfamily A member 6)
- OPLAH (5-oxoprolinase, ATP-hydrolysing)
- ACTL8 (actin like 8)
- NTRK2 (neurotrophic receptor tyrosine kinase 2)
- GM2A (ganglioside GM2 activator)
- AMZ2 (archaelysin family metallopeptidase 2)

Down-regulated or lower (41):
ABCF2, ACAA2, APMAP, CDC14B, CEP76, COPS7B, COPS8, COPZ1, CTSL, DKFZP434A062, EAPP, ECPAS, ENPP1, GABPB1, HAVCR1, HLA-DRA, IL16, L1CAM, LAMB4, MPZL1, MSX1, NPEPL1, OPRM1, PHKA1, PPFIBP2,
PPIA, PRX, REEP4, RPA1, RREB1, SLC26A1, TBC1D1, TMEM230, TMT1A, USP15, ZNF783, ZNF787, ZNF79, ZNHIT2, ZNHIT3, ZNHIT6

Gene list: CPC020 HT29 6H-BRD-K83048312-10.0
